CPC020 HT29 6H-glyburide-10.0
Homo sapiens, Enrichr library LINCS L1000 Chem Pert

Set type: genes differentially expressed after treatment with a drug or compound
Resource: https://clue.io/

Up-regulated or higher (17):
- BMP3 (bone morphogenetic protein 3)
- CAPRIN1 (cell cycle associated protein 1)
- DTNA (dystrobrevin alpha)
- HAVCR1 (hepatitis A virus cellular receptor 1)
- IL12A (interleukin 12A)
- IL16 (interleukin 16)
- IL17RC (interleukin 17 receptor C)
- INVS (inversin)
- KAZALD1 (Kazal type serine peptidase inhibitor domain 1)
- KERA (keratocan)
- MSH6 (mutS homolog 6)
- NRF1 (nuclear respiratory factor 1)
- NRSN2 (neurensin 2)
- NRTN (neurturin)
- PRPF18 (pre-mRNA processing factor 18)
- RNF34 (ring finger protein 34)
- RPA2 (replication protein A2)

Down-regulated or lower (10):
- FRZB (frizzled related protein)
- CCL18 (C-C motif chemokine ligand 18)
- CASP10 (caspase 10)
- APOC4 (apolipoprotein C4)
- APEH (acylaminoacyl-peptide hydrolase)
- CCL19 (C-C motif chemokine ligand 19)
- HLF (HLF transcription factor, PAR bZIP family member)
- DLGAP4 (DLG associated protein 4)
- NMT1 (N-myristoyltransferase 1)
- ASGR2 (asialoglycoprotein receptor 2)
